# Bay 60-7550

Organism: Homo sapiens
Source: Enrichr library Proteomics Drug Atlas 2023
Set type: proteins whose abundance changes after treatment with a compound
Resource: https://www.nature.com/articles/s41587-022-01539-0

Up-regulated or higher (146):
SLC30A3, JMJD8, DENND5B, ABHD2, WWC3, NEO1, KCNK1, KMT2B, CGRRF1, TGFBR3, WIPI1, PARL, LSM11, AKIRIN2, TTN, CFD, CCSAP, SEC61A2, NPHP3, SCLT1, CREB3L2, MYH3, TJP3, PPARG, PDE7A,
PARD6A, IFITM3, SDF2, NHS, ZNF226, RNF113A, NAA80, ISG15, MSX2, PHF1, PTPRU, ACTBL2, HMGB2, TUFT1, TMC6, SLC43A2, INO80D, FBXL15, NR3C1, NHLRC3, ORMDL1, NR1D2, CCDC158, MANEA, OGFOD3,
ANO8, ARL4A, CSGALNACT2, SLC25A29, SIGIRR, AREG, STYK1, B2M, GCH1, DNAH1, GM2A, XIRP2, MTIF3, CLN3, CAPN5, SEC61A1, NR4A2, TNK2, COXFA4, NGFR, PRDM16, POF1B, MAGEA2, SLC38A10, NRIP1,
TMEM179B, SEC61B, AZGP1, ZDHHC12, SPPL2A, SLC41A1, DLEC1, PLXNB1, UXT, TBX3, RWDD2A, ELL3, CES2, TSN, SERPINI1, USP19, RUSC2, CYP24A1, ULK1, COA5, ABHD4, ZSCAN29, TMEM14C, YBEY, CYBA,
SEMA3C, HSPA8, CDPF1, TPST1, ADCY6, RNF167, ANKRD36, KSR2, CD81, ALDH3B1, TUBAL3, TRIM62, SPCS1, CRADD, GDF15, ARL16, SEC24D, CYP51A1, MCRIP2, MIDN, TCTN3, TBC1D16, TULP4, AGTRAP, MT2A,
SLC16A6, PAFAH1B2, HSPA1L, SEPTIN5, MAP2K5, TMT1A, CYP2U1, FOXO1, MIEF1, SEC11C, GNAI2, FAM241B, PKNOX1, TRPM4, CD55, SPTBN5, TSPYL2, TTC9, HEMK1, BAK1, ZSWIM9

Down-regulated or lower (145):
- ABRACL (ABRA C-terminal like)
- ADAM19 (ADAM metallopeptidase domain 19)
- ADGRF1 (adhesion G protein-coupled receptor F1)
- ALG3 (ALG3 alpha-1,3- mannosyltransferase)
- AMOT (angiomotin)
- ANKRD22 (ankyrin repeat domain 22)
- ANKRD36C (ankyrin repeat domain 36C)
- ANO1 (anoctamin 1)
- APOBEC3B (apolipoprotein B mRNA editing enzyme catalytic subunit 3B)
- APOBEC3D (apolipoprotein B mRNA editing enzyme catalytic subunit 3D)
- ARHGAP23 (Rho GTPase activating protein 23)
- ARHGDIB (Rho GDP dissociation inhibitor beta)
- ARL15 (ARF like GTPase 15)
- ATE1 (arginyltransferase 1)
- AXL (AXL receptor tyrosine kinase)
- BAIAP2 (BAR/IMD domain containing adaptor protein 2)
- BCAM (basal cell adhesion molecule (Lutheran blood group))
- BCO2 (beta-carotene oxygenase 2)
- BDNF (brain derived neurotrophic factor)
- BNIP2 (BCL2 interacting protein 2)
- BPTF (bromodomain PHD finger transcription factor)
- BTBD3 (BTB domain containing 3)
- CAPZB (capping actin protein of muscle Z-line subunit beta)
- CCN3 (cellular communication network factor 3)
- CCPG1 (cell cycle progression 1)
- CMC1 (C-X9-C motif containing 1)
- CNEP1R1 (CTD nuclear envelope phosphatase 1 regulatory subunit 1)
- COA4 (cytochrome c oxidase assembly factor 4 homolog)
- COA6 (cytochrome c oxidase assembly factor 6)
- CORO2B (coronin 2B)
- CPA4 (carboxypeptidase A4)
- CRIM1 (cysteine rich transmembrane BMP regulator 1)
- DDX19A (DEAD-box helicase 19A)
- DENND4B (DENN domain containing 4B)
- DNAH14 (dynein axonemal heavy chain 14)
- DNAH8 (dynein axonemal heavy chain 8)
- DPY19L2 (dpy-19 like 2)
- DUS4L (dihydrouridine synthase 4 like)
- DUSP5 (dual specificity phosphatase 5)
- EFNB2 (ephrin B2)
- EIF4EBP1 (eukaryotic translation initiation factor 4E binding protein 1)
- ELF4 (E74 like ETS transcription factor 4)
- ELFN1 (extracellular leucine rich repeat and fibronectin type III domain containing 1)
- ELFN2 (extracellular leucine rich repeat and fibronectin type III domain containing 2)
- ELK1 (ETS transcription factor ELK1)
- EPC1 (enhancer of polycomb 1)
- ERRFI1 (ERBB receptor feedback inhibitor 1)
- F3 (coagulation factor III, tissue factor)
- FAM171A1 (family with sequence similarity 171 member A1)
- FOSL1 (FOS like 1, AP-1 transcription factor subunit)
- GAS6 (growth arrest specific 6)
- GJB3 (gap junction protein beta 3)
- GLI4 (GLI family zinc finger 4)
- GPD1 (glycerol-3-phosphate dehydrogenase 1)
- HAPLN3 (hyaluronan and proteoglycan link protein 3)
- HBA1 (hemoglobin subunit alpha 1)
- HDAC7 (histone deacetylase 7)
- HHEX (hematopoietically expressed homeobox)
- HMGA2 (high mobility group AT-hook 2)
- HMGCR (3-hydroxy-3-methylglutaryl-CoA reductase)
- HMGCS1 (3-hydroxy-3-methylglutaryl-CoA synthase 1)
- HS6ST2 (heparan sulfate 6-O-sulfotransferase 2)
- IGFBP5 (insulin like growth factor binding protein 5)
- IGFBP6 (insulin like growth factor binding protein 6)
- IL17RB (interleukin 17 receptor B)
- JAG1 (jagged canonical Notch ligand 1)
- JPT1 (Jupiter microtubule associated homolog 1)
- JUN (Jun proto-oncogene, AP-1 transcription factor subunit)
- KLK6 (kallikrein related peptidase 6)
- LAMA3 (laminin subunit alpha 3)
- LIPT1 (lipoyltransferase 1)
- LTBP4 (latent transforming growth factor beta binding protein 4)
- MAST3 (microtubule associated serine/threonine kinase 3)
- MCRIP1 (MAPK regulated corepressor interacting protein 1)
- MFF (mitochondrial fission factor)
- MICAL2 (microtubule associated monooxygenase, calponin and LIM domain containing 2)
- MNT (MAX network transcriptional repressor)
- MRAS (muscle RAS oncogene homolog)
- MSMO1 (methylsterol monooxygenase 1)
- MYC (MYC proto-oncogene, bHLH transcription factor)
- NABP1 (nucleic acid binding protein 1)
- NEU3 (neuraminidase 3)
- NRP1 (neuropilin 1)
- NUDT14 (nudix hydrolase 14)
- PLA2G12A (phospholipase A2 group XIIA)
- PLEKHN1 (pleckstrin homology domain containing N1)
- PPTC7 (protein phosphatase targeting COQ7)
- PRKD3 (protein kinase D3)
- PRKX (protein kinase cAMP-dependent X-linked catalytic subunit)
- PROS1 (protein S)
- RASSF7 (Ras association domain family member 7)
- RCHY1 (ring finger and CHY zinc finger domain containing 1)
- ROR1 (ROR family WNT receptor 1)
- S100A2 (S100 calcium binding protein A2)
- SELENON (selenoprotein N)
- SEMA7A (semaphorin 7A (JohnMiltonHagen blood group))
- SERPINE1 (serpin family E member 1)
- SLC1A3 (solute carrier family 1 member 3)
- SLC25A26 (solute carrier family 25 member 26)
- SLC2A3 (solute carrier family 2 member 3)
- SLC38A2 (solute carrier family 38 member 2)
- SLC6A9 (solute carrier family 6 member 9)
- SNX15 (sorting nexin 15)
- SOX4 (SRY-box transcription factor 4)
- SPRY4 (sprouty RTK signaling antagonist 4)
- ST3GAL4 (ST3 beta-galactoside alpha-2,3-sialyltransferase 4)
- SYTL3 (synaptotagmin like 3)
- TACSTD2 (tumor associated calcium signal transducer 2)
- TIAM1 (TIAM Rac1 associated GEF 1)
- TMEM200A (transmembrane protein 200A)
- TMEM259 (transmembrane protein 259)
- TMEM40 (transmembrane protein 40)
- TNFRSF10D (TNF receptor superfamily member 10d)
- TNFRSF12A (TNF receptor superfamily member 12A)
- TNFRSF1A (TNF receptor superfamily member 1A)
- TOX2 (TOX high mobility group box family member 2)
- TPM4 (tropomyosin 4)
- TRAF5 (TNF receptor associated factor 5)
- TRIB1 (tribbles pseudokinase 1)
- TRIM15 (tripartite motif containing 15)
- TRIML2 (tripartite motif family like 2)
- TSPAN5 (tetraspanin 5)
- TSPOAP1 (TSPO associated protein 1)
- TTLL5 (tubulin tyrosine ligase like 5)
- UBAP1 (ubiquitin associated protein 1)
- UBE2G2 (ubiquitin conjugating enzyme E2 G2)
- UGCG (UDP-glucose ceramide glucosyltransferase)
- UNC5B (unc-5 netrin receptor B)
- USP27X (ubiquitin specific peptidase 27 X-linked)
- VSNL1 (visinin like 1)
- WHR1 (winged helix repair factor 1)
- WLS (Wnt ligand secretion mediator)
- WNT10B (Wnt family member 10B)
- WNT16 (Wnt family member 16)
- ZBTB20 (zinc finger and BTB domain containing 20)
- ZBTB45 (zinc finger and BTB domain containing 45)
- ZG16B (zymogen granule protein 16B)
- ZNF146 (zinc finger protein 146)
- ZNF431 (zinc finger protein 431)
- ZNF451 (zinc finger protein 451)
- ZNF564 (zinc finger protein 564)
- ZNF584 (zinc finger protein 584)
- ZNF777 (zinc finger protein 777)
- ZNF799 (zinc finger protein 799)
- ZNF839 (zinc finger protein 839)
